Organism: Homo sapiens
Source: Enrichr library SysMyo Muscle Gene Sets
Set type: genes differentially expressed in disease samples or models against controls
Resource: http://sys-myo.rhcloud.com/

Up-regulated or higher (82):
- AEBP1 (AE binding protein 1)
- APOE (apolipoprotein E)
- AQP1 (aquaporin 1 (Colton blood group))
- ARRDC2 (arrestin domain containing 2)
- ARRDC3 (arrestin domain containing 3)
- BBS12 (Bardet-Biedl syndrome 12)
- C10orf95-AS1 (C10orf95 antisense RNA 1)
- CA4 (carbonic anhydrase 4)
- CD38 (CD38 molecule)
- CEBPB (CCAAT enhancer binding protein beta)
- COL1A2 (collagen type I alpha 2 chain)
- COL3A1 (collagen type III alpha 1 chain)
- COL4A4 (collagen type IV alpha 4 chain)
- COL5A1 (collagen type V alpha 1 chain)
- COL5A2 (collagen type V alpha 2 chain)
- CXCR4 (C-X-C motif chemokine receptor 4)
- DDIT4 (DNA damage inducible transcript 4)
- DUS3L (dihydrouridine synthase 3 like)
- FAP (fibroblast activation protein alpha)
- FKBP5 (FKBP prolyl isomerase 5)
- FNDC1 (fibronectin type III domain containing 1)
- FNIP2 (folliculin interacting protein 2)
- GADD45B (growth arrest and DNA damage inducible beta)
- GADD45G (growth arrest and DNA damage inducible gamma)
- GPR34 (G protein-coupled receptor 34)
- GPX7 (glutathione peroxidase 7)
- GYPC (glycophorin C (Gerbich blood group))
- IGLV4-60 (immunoglobulin lambda variable 4-60)
- IP6K3 (inositol hexakisphosphate kinase 3)
- JCHAIN (joining chain of multimeric IgA and IgM)
- LAMB1 (laminin subunit beta 1)
- LAMB3 (laminin subunit beta 3)
- LINC00421 (long independently transcribed non-coding RNA 421)
- LINC03011 (long independently transcribed non-coding RNA 3011)
- LRRC1 (leucine rich repeat containing 1)
- MFAP2 (microfibril associated protein 2)
- MT1M (metallothionein 1M)
- MTHFD2 (methylenetetrahydrofolate dehydrogenase (NADP+ dependent) 2, methenyltetrahydrofolate cyclohydrolase)
- MXRA5 (matrix remodeling associated 5)
- MYL4 (myosin light chain 4)
- NES (nestin)
- NNMT (nicotinamide N-methyltransferase)
- OGN (osteoglycin)
- PCOLCE (procollagen C-endopeptidase enhancer)
- PCTP (phosphatidylcholine transfer protein)
- PDE7A (phosphodiesterase 7A)
- PLEKHF1 (pleckstrin homology and FYVE domain containing 1)
- PLEKHG1 (pleckstrin homology and RhoGEF domain containing G1)
- PLIN2 (perilipin 2)
- POSTN (periostin)
- PWWP3B (PWWP domain containing 3B)
- RASD1 (ras related dexamethasone induced 1)
- RGCC (regulator of cell cycle)
- RGS2 (regulator of G protein signaling 2)
- RND3 (Rho family GTPase 3)
- RP11-1114A5.4
- RP11-30K9.6
- SCG2 (secretogranin II)
- SLC25A30 (solute carrier family 25 member 30)
- SLC25A6 (solute carrier family 25 member 6)
- SLC35F1 (solute carrier family 35 member F1)
- SNAI2 (snail family transcriptional repressor 2)
- SPARC (secreted protein acidic and cysteine rich)
- SPON1 (spondin 1)
- SYNPO2L (synaptopodin 2 like)
- TCEAL7 (transcription elongation factor A like 7)
- TENT5B (terminal nucleotidyltransferase 5B)
- TIMM8A (translocase of inner mitochondrial membrane 8A)
- TMEM119 (transmembrane protein 119)
- TMEM204 (transmembrane protein 204)
- TNNT1 (troponin T1, slow skeletal type)
- TPD52L1 (TPD52 like 1)
- TRAV20 (T cell receptor alpha variable 20)
- TSC22D3 (TSC22 domain family member 3)
- ULBP1 (UL16 binding protein 1)
- UNG (uracil DNA glycosylase)
- USP53 (ubiquitin specific peptidase 53)
- WIPI1 (WD repeat domain, phosphoinositide interacting 1)
- XIRP2 (xin actin binding repeat containing 2)
- ZBTB16 (zinc finger and BTB domain containing 16)
- ZNF189 (zinc finger protein 189)
- ZNF57 (zinc finger protein 57)

Set: MGS571 Human myocardium dilated cardiomyopathy after DuraHeart v before GSE21610
Study: GSE21610
